Gene list: clonidine-4478
Species: Homo sapiens
Database: Harmonizome dataset CMAP Signatures of Differentially Expressed Genes for Small Molecules
Set type: small molecule perturbation
Association: gene-small molecule associations by differential expression of gene following small molecule perturbation
Measurement: gene expression by microarray

Increased expression (97):
- KSR1 (kinase suppressor of ras 1)
- SULF1 (sulfatase 1)
- FGFR2 (fibroblast growth factor receptor 2)
- SPRR1A (small proline rich protein 1A)
- IFITM1 (interferon induced transmembrane protein 1)
- TRPC4 (transient receptor potential cation channel subfamily C member 4)
- KLHL22 (kelch like family member 22)
- CCDC181 (coiled-coil domain containing 181)
- GABBR2 (gamma-aminobutyric acid type B receptor subunit 2)
- RPLP2 (ribosomal protein lateral stalk subunit P2)
- GRM1 (glutamate metabotropic receptor 1)
- VCAN (versican)
- ADGRE2 (adhesion G protein-coupled receptor E2)
- LILRB3 (leukocyte immunoglobulin like receptor B3)
- ANP32A-IT1 (ANP32A intronic transcript 1)
- MTMR7 (myotubularin related protein 7)
- IGHA1 (immunoglobulin heavy constant alpha 1)
- NAG18
- CACNA1G (calcium voltage-gated channel subunit alpha1 G)
- MFGE8 (milk fat globule EGF and factor V/VIII domain containing)
- VPS37A (VPS37A subunit of ESCRT-I)
- MRPS18C (mitochondrial ribosomal protein S18C)
- ENPEP (glutamyl aminopeptidase)
- GPC3 (glypican 3)
- GRM8 (glutamate metabotropic receptor 8)
- SCGB2A2 (secretoglobin family 2A member 2)
- PDE3B (phosphodiesterase 3B)
- ELOA2 (elongin A2)
- FLT3LG (fms related receptor tyrosine kinase 3 ligand)
- EBF2 (EBF transcription factor 2)
- LAMC3 (laminin subunit gamma 3)
- HRH2 (histamine receptor H2)
- PKD1L1-AS1 (PKD1L1 antisense RNA 1)
- AAMDC (adipogenesis associated Mth938 domain containing)
- APC (APC regulator of Wnt signaling pathway)
- MELTF (melanotransferrin)
- COL8A1 (collagen type VIII alpha 1 chain)
- PMFBP1 (polyamine modulated factor 1 binding protein 1)
- TASL (TLR adaptor interacting with endolysosomal SLC15A4)
- FUT6 (fucosyltransferase 6)
- NRP2 (neuropilin 2)
- SPACA9 (sperm acrosome associated 9)
- CCDC121 (coiled-coil domain containing 121)
- HSPG2 (heparan sulfate proteoglycan 2)
- HTR1B (5-hydroxytryptamine receptor 1B)
- RUNX1 (RUNX family transcription factor 1)
- SFI1 (SFI1 centrin binding protein)
- MUC6 (mucin 6, oligomeric mucus/gel-forming (gene/pseudogene))
- MDM2 (MDM2 proto-oncogene)
- FYB1 (FYN binding protein 1)
- LLGL1 (LLGL scribble cell polarity complex component 1)
- MINDY2 (MINDY lysine 48 deubiquitinase 2)
- ZSCAN32 (zinc finger and SCAN domain containing 32)
- KHDRBS2 (KH RNA binding domain containing, signal transduction associated 2)
- PDE6C (phosphodiesterase 6C)
- ACSL5 (acyl-CoA synthetase long chain family member 5)
- CD52 (CD52 molecule)
- POM121 (POM121 transmembrane nucleoporin)
- SNN (stannin)
- SLC5A2 (solute carrier family 5 member 2)
- DSPP (dentin sialophosphoprotein)
- CDK13 (cyclin dependent kinase 13)
- EDNRA (endothelin receptor type A)
- RBPMS (RNA binding protein, mRNA processing factor)
- PDE6B (phosphodiesterase 6B)
- ALPK1 (alpha kinase 1)
- RAPGEFL1 (Rap guanine nucleotide exchange factor like 1)
- CDKAL1 (CDKAL1 threonylcarbamoyladenosine tRNA methylthiotransferase)
- ECE1 (endothelin converting enzyme 1)
- ARHGEF26 (Rho guanine nucleotide exchange factor 26)
- LILRB2 (leukocyte immunoglobulin like receptor B2)
- NCF4 (neutrophil cytosolic factor 4)
- PLIN2 (perilipin 2)
- SLC11A1 (solute carrier family 11 member 1)
- SSX1 (SSX family member 1)
- DNAJB5 (DnaJ heat shock protein family (Hsp40) member B5)
- CSHL1 (chorionic somatomammotropin hormone like 1)
- PICALM (phosphatidylinositol binding clathrin assembly protein)
- RARRES2 (retinoic acid receptor responder 2)
- SNAP25 (synaptosome associated protein 25)
- CASP5 (caspase 5)
- EYA3 (EYA transcriptional coactivator and phosphatase 3)
- PTGER3 (prostaglandin E receptor 3)
- ZXDB (zinc finger X-linked duplicated B)
- PDLIM5 (PDZ and LIM domain 5)
- LRP1 (LDL receptor related protein 1)
- KCNAB1 (potassium voltage-gated channel subfamily A regulatory beta subunit 1)
- IDS (iduronate 2-sulfatase)
- B4GALT1 (beta-1,4-galactosyltransferase 1)
- HR (HR lysine demethylase and nuclear receptor corepressor)
- SP100 (SP100 nuclear body protein)
- NCOR2 (nuclear receptor corepressor 2)
- COL5A1 (collagen type V alpha 1 chain)
- CLEC4A (C-type lectin domain family 4 member A)
- RGS12 (regulator of G protein signaling 12)
- CHAT (choline O-acetyltransferase)
- FLJ21369

Decreased expression (99):
- MTNAP1 (mitochondrial nucleoid associated protein 1)
- FAABTP (fatty acid amide binding transmembrane protein)
- MUL1 (mitochondrial E3 ubiquitin protein ligase 1)
- SLC68A1 (solute carrier family 68 member 1)
- RSPH14 (radial spoke head 14 homolog)
- MLC1 (modulator of VRAC current 1)
- P2RY6 (pyrimidinergic receptor P2Y6)
- LRRC37A4P (leucine rich repeat containing 37 member A4, pseudogene)
- FBXL7 (F-box and leucine rich repeat protein 7)
- MYH15 (myosin heavy chain 15)
- H2AC18 (H2A clustered histone 18)
- HOXA6 (homeobox A6)
- CD101 (CD101 molecule)
- SKA1 (spindle and kinetochore associated complex subunit 1)
- PLPPR4 (phospholipid phosphatase related 4)
- GPRIN2 (G protein regulated inducer of neurite outgrowth 2)
- PDZK1 (PDZ domain containing 1)
- OR1D2 (olfactory receptor family 1 subfamily D member 2)
- VWA1 (von Willebrand factor A domain containing 1)
- CPA4 (carboxypeptidase A4)
- LYRM9 (LYR motif containing 9)
- MUC3A (mucin 3A, cell surface associated)
- RPL23AP32 (ribosomal protein L23a pseudogene 32)
- MLYCD (malonyl-CoA decarboxylase)
- POU3F2 (POU class 3 homeobox 2)
- APBB1 (amyloid beta precursor protein binding family B member 1)
- FANCC (FA complementation group C)
- GNG4 (G protein subunit gamma 4)
- PCDHGB5 (protocadherin gamma subfamily B, 5)
- ADGRB2 (adhesion G protein-coupled receptor B2)
- ZNF253 (zinc finger protein 253)
- CHRNA10 (cholinergic receptor nicotinic alpha 10 subunit)
- KIAA0513 (KIAA0513)
- AMT (aminomethyltransferase)
- CCDC186 (coiled-coil domain containing 186)
- RNF122 (ring finger protein 122)
- C14orf93 (chromosome 14 open reading frame 93)
- EXOC6B (exocyst complex component 6B)
- SLC4A3 (solute carrier family 4 member 3)
- SLC22A14 (solute carrier family 22 member 14)
- LMO7 (LIM domain 7)
- IL17RB (interleukin 17 receptor B)
- ASIC3 (acid sensing ion channel subunit 3)
- PARP6 (poly(ADP-ribose) polymerase family member 6)
- EXD3 (exonuclease 3'-5' domain containing 3)
- PRELID3A (PRELI domain containing 3A)
- B3GNT4 (UDP-GlcNAc:betaGal beta-1,3-N-acetylglucosaminyltransferase 4)
- HSD17B8 (hydroxysteroid 17-beta dehydrogenase 8)
- PCDHA9 (protocadherin alpha 9)
- NABP1 (nucleic acid binding protein 1)
- FBXL15 (F-box and leucine rich repeat protein 15)
- TFAP4 (transcription factor AP-4)
- ACADS (acyl-CoA dehydrogenase short chain)
- UAP1L1 (UDP-N-acetylglucosamine pyrophosphorylase 1 like 1)
- PAK3 (p21 (RAC1) activated kinase 3)
- TCTN2 (tectonic family member 2)
- IL33 (interleukin 33)
- H4C3 (H4 clustered histone 3)
- H2BC14 (H2B clustered histone 14)
- ARID3A (AT-rich interaction domain 3A)
- ZNF671 (zinc finger protein 671)
- BBC3 (BCL2 binding component 3)
- SLC12A9 (solute carrier family 12 member 9)
- AURKC (aurora kinase C)
- C1orf105 (chromosome 1 open reading frame 105)
- HDAC11 (histone deacetylase 11)
- GDPD3 (glycerophosphodiester phosphodiesterase domain containing 3)
- EPHA4 (EPH receptor A4)
- ZCWPW1 (zinc finger CW-type and PWWP domain containing 1)
- CEMIP (cell migration inducing hyaluronidase 1)
- PXMP4 (peroxisomal membrane protein 4)
- TMEM132A (transmembrane protein 132A)
- KCNMB4 (potassium calcium-activated channel subfamily M regulatory beta subunit 4)
- DGKE (diacylglycerol kinase epsilon)
- TRMU (tRNA mitochondrial 2-thiouridylase)
- BICC1 (BicC family RNA binding protein 1)
- SYNGR3 (synaptogyrin 3)
- ZNF573 (zinc finger protein 573)
- IFT56 (intraflagellar transport 56)
- SMPD2 (sphingomyelin phosphodiesterase 2)
- PACSIN3 (protein kinase C and casein kinase substrate in neurons 3)
- SLITRK5 (SLIT and NTRK like family member 5)
- SLC25A21 (solute carrier family 25 member 21)
- ACTG2 (actin gamma 2, smooth muscle)
- KRT8P12 (keratin 8 pseudogene 12)
- FKBP1B (FKBP prolyl isomerase 1B)
- C1S (complement C1s)
- ARHGAP45 (Rho GTPase activating protein 45)
- C3 (complement C3)
- CHAC1 (ChaC glutathione specific gamma-glutamylcyclotransferase 1)
- SPRYD7 (SPRY domain containing 7)
- SCD5 (stearoyl-CoA desaturase 5)
- CLCN6 (Cl-/H+ antiporter 6)
- EFNA1 (ephrin A1)
- CES3 (carboxylesterase 3)
- ZNF480 (zinc finger protein 480)
- PPP4R3B (protein phosphatase 4 regulatory subunit 3B)
- STARD3 (StAR related lipid transfer domain containing 3)
- PRPH (peripherin)
